# DRG1 siRNA 48 hrs GSE53668 mcf7:284

Organism: Homo sapiens
Source: Enrichr library MCF7 Perturbations from GEO
Set type: genes differentially expressed in MCF7 cells after a perturbation
Resource: http://www.ncbi.nlm.nih.gov/geo/

Up-regulated or higher (214):
CCNG1, CBX1, HINT1, MRPL3, TRMT5, PTTG1, CAP2, TIMMDC1, CDK1, RPL23A, AGR3, RPS11, RPS3A, AMIGO2, GGCT, RPS27A, ERP29, RPS7, DCAF6, CALM2, EEF1A1, UBE2T, LXN, HNRNPA3, RFC4,
H2AC6, TUBD1, TMEM14A, TMEM14B, TFF1, CKS2, GET1, WWP1, H2AC19, PRC1, DYNLL1, ATP5ME, LRP11, ZWINT, LMNB1, PRIM1, STRA13, RPL8, H2BC12, RPS13, NME1-NME2, HSPD1, TOP2A, RPL39, RPLP0P6,
GNG5, SLC2A10, H2AZ1, ZNF367, RPL30, NUCKS1, RPS16, UBA52, BOLA2, H2BC21, WAC-AS1, MPLKIP, HMGB1, TBC1D9, H1-2, SNRPF, SLC25A5, H4C3, RPS10, RPL18, HNRNPA1P10, CMC1, HNRNPA2B1, GPX4, CYCS,
TPD52L1, HMGB2, MELK, MRPL36, TST, PTDSS1, ATP5F1E, KRT18, SRP9, MT-ND2, H3P6, UBE2C, RPS15A, PSMC6, ARPC5, ARL6IP1, PDCD10, RPSA, RPL36A, UBC, PTGES3, SNRPG, SNHG1, NACA, LINC01003,
CA2, H2BC5, NCKAP1, THAP12, UFC1, UBE2V2, MAPK6, MRPS21, PIGP, SNRPD2, TMEM106C, NPM1, CMC2, PSMG1, CDC123, GMNN, MT-CO2, ZNG1A, H2BC12L, AURKA, EIF3E, PPIF, SGK3, CDKN3, RPS21,
CKS1B, TPBG, LAPTM4A, RPL36AL, COX6C, RPL41, RPL17, CEP15, RPS25, HSPE1, RPS18, DNAJB11, RPL21, C2orf69, CETN3, MT-ATP6, UBB, KIF20A, FAU, EBNA1BP2, PTMAP5, GAPDH, NSA2, ARPC3, H2BC9,
SMIM15, PTMA, ARMCX6, GON7, ANP32B, MYL6, SDCBP, PBK, ACTG1, THOC7, RPL13A, RPL24, MT-ND4, BLVRB, SNRPD3, PSMG2, TBCA, SH3BGRL, TSPAN13, PRR13, BCAS2, HMGN2, NOP58, CCNB1, PRKAR1A,
TMEM243, DBI, MRFAP1, RUMY4, EEF1A1P9, GLA, MGST1, MT-CO1, RPL34, SPC25, RPS20, TMEM60, PSMA4, CDK4, PKIB, EEF2, RAN, H3-3B, SNRPE, RPA3, RPL32, DYNC2I2, RNASEH2A, NAP1L1, ANLN,
HAT1, GTF3C6, PFN1, COPS5, MT-ND3, CHAC2, NT5C3A, HMGN3, NIPSNAP3A, TPT1, TMSB4X, DDX5, TMA7, RPS26

Down-regulated or lower (386):
CLDN7, SLIRP, CHMP2B, UGCG, CAP1, IARS1, EAF1, CELSR2, PPP1CA, CUTA, RPS27L, PRELID1, RAB10, TIGAR, MYL12A, UBE2E3, SDC4, RND3, CBFB, TPI1, UBE2V1, DDX27, ATP5MK, SMIM14, EEIG2,
TNFRSF12A, TOP1, DDB1, FUNDC2, COX8A, DPM1, TMED2, NDUFC2, DUSP4, UQCRQ, LGALS1, SLC25A6, CYC1, IRF2BPL, HK1, RPL28, EMC4, TRIM28, DCTPP1, TMX1, RPL18AP3, TM9SF2, GINS1, ZDHHC12, SERINC1,
ANXA2P2, MRPS24, C1QBP, TAGLN2, UBE2Z, S100A13, EMC6, FUBP3, NOL11, TPD52, CD81, ATP6AP1, LITAF, SEC61B, PPP6C, JUP, TMBIM6, COX11, DDIT4, LYPLA1, ERRFI1, TDG, ATP5F1B, ATOSA, C19orf53,
TPD52L2, YWHAZ, MAPRE1, UBQLN1, PLK2, BEX3, KLHDC2, UBL3, TALDO1, TSPYL5, ID2, CD63, YME1L1, RPL13AP6, GRB2, TRIAP1, PAIP1, SLC7A5, RPP21, APH1A, MICU2, LAPTM4B, SYTL2, TMEM258, DRG1,
SSR4, MIF, DKK1, NONO, GHITM, CHMP5, NBPF9, IER5, CAPZB, TOP2B, CDKN1A, SS18, RPN1, RAB5A, PRDX5, TUBB6, CYP1B1, EEF1A2, NDUFB9, PCNP, RPS14P3, COX6B1, UGDH, COXFA4, UQCRH,
NDUFB4, PPM1D, SLC38A1, PERP, HIF1A, ID1, GARS1, DLD, PRPF8, TMED9, DNAJB6, MYO6, WDR83OS, MAGED1, ZFAS1, INSIG1, TXNRD1, PNMA1, TIMP3, PABIR2, GADD45A, PTBP1, MRPL49, EIF4G2, EIF3K,
SLC25A3, TGFBI, ODC1, PSMA6, PNRC1, NMD3, TMEM64, LRRC58, CERS2, CSNK2B, UQCRFS1, UQCR10, APPBP2, CHMP3, CEBPB, MORF4, MED13, NDUFS2, SEM1, CD24, AREG, SDF4, NUCLEOLIN, SUMO3, RBM3,
GLO1, PPP4C, HSPH1, TERF2IP, EIF3CL, P4HB, SEMA3C, AMZ2, MFSD1, SEPTIN9, EEF1D, NBPF11, ETFA, HDGF, LGMN, FAF2, ZDHHC20, UHRF1, PEDS1, IDI1, TKT, DEK, EIF4A3, CDC37, DSP,
PSMD12, UQCRC2, GNB1, IQGAP1, METRNL, CDIPT, DHX40, SLC25A1, OAT, BAMBI, ATP6V0D1, MARCKSL1, NME1, ARCN1, ADRM1, GLUL, ACTR3, NPTN, IGF1R, XPOT, POLR2I, CFL1, WSB2, ATP6V0C, PWP1,
RAB5IF, SEC13, PTTG1IP, RAC1, FLNA, RTN3, SNRPB, HSPA1A, PSMC4, PCLAF, METTL2A, GABARAP, TP53INP1, TXNDC12, NCOA3, RPN2, MDH2, ENO1, AQP3, PRRC1, ITM2B, SAT1, PIAS3, NCOA4, SEC16A,
S100A11, ISCU, PRMT3, ENOPH1, RACGAP1, CREG1, TOB1, HACD2, SNHG8, ZNF217, PTP4A1, PUF60, TUBA1A, EIF2S1, USP10, HSP90AB1, MREG, BOD1, RBM28, HSPA1B, RPL26, AIDA, TUFT1, OAZ1, PSMD2,
HNRNPK, PMEPA1, ITGAV, PHLDA2, NQO1, CAPNS1, NET1, UHMK1, NBPF15, MMADHC, STAU1, BRI3, GNG10, GLRX5, PSMB3, PRDX1, ZMPSTE24, STRAP, NRAS, TMED10, C14orf119, FUT8, PSMC1, RNPS1, PTPRK,
PPP1R15B, LUZP6, SPINT2, TFPI2, CSRP1, ZBTB41, TMEM123, RPS2, GPRC5A, TFRC, CCND1, IRAK1, SNRPA1, ATP5PB, HSPB1, TOMM5, GDI2, FAM8A1, RHOA, ZFAND2A, SPIN1, ARPC1A, DERL1, DHX15, C6orf62,
PSAP, SOX4, SSR1, STARD7, GDF15, NRIP1, JAK1, BTBD1, TMEM184C, SLC12A2, OSTC, SYTL5, RRM2, SIAH2, S100P, SCAF8, LASP1, PKM, C19orf33, GNB2, NAA50, EDF1, CTBP2, EID1, ID3,
EEF1B2, MTCH1, RAB31, EIF3I, BAG3, BASP1, VDAC2, SUMO2, RPS8, ARPC4, RPL36, AMOTL2, MYO1B, AGO2, RBM4, PNPO, BCAS3, ZFAND1, SRSF9, RNF114, MORF4L1, TMEM203, CCDC6, ETF1, ANXA2,
CYP51A1, HEBP2, CHCHD2, BRD2, SPCS1, ROBO1, C17orf58, UBA2, CWC15, ARF4, MAP1LC3B

Study: GSE53668
